Organism: Homo sapiens
Source: Harmonizome dataset Carcinogenome Chemical Perturbation Carcinogenicity Signatures
Set type: small molecule perturbation
Association: gene-small molecule perturbation associations by differential expression of gene following small molecule perturbation
Measurement: gene expression by L1000 assay

Increased expression (10):
STAP2, SSBP2, HDGFL3, EGF, TXNRD1, NOSIP, AMDHD2, LIMD2, SNCA, DHRS2

Decreased expression (9):
- SLC5A6 (solute carrier family 5 member 6)
- CD58 (CD58 molecule)
- RPIA (ribose 5-phosphate isomerase A)
- CIAPIN1 (cytokine induced apoptosis inhibitor 1)
- TOR1A (torsin family 1 member A)
- NGRN (neugrin, neurite outgrowth associated)
- KDM3A (lysine demethylase 3A)
- RPS5 (ribosomal protein S5)
- TTC31 (tetratricopeptide repeat domain 31)

Set: CRCGN017_MCF10A.TP53.M_24H:M24
(3s,16r,17s)-17-acetyl-3-hydroxy-10,13-dimethyl-2,3,4,7,8,9,10,11,12,13,14,15,16,17-tetradecahydro-1h-cyclopenta[a]phenanthrene-16-carbonitrile 11.48 um perturbation at 24 h in MCF10A.TP53.M (Carcinogenome)
